Organism: Homo sapiens
Source: Enrichr library LINCS L1000 Chem Pert
Set type: genes differentially expressed after treatment with a drug or compound
Resource: https://clue.io/

Up-regulated or higher (54):
- ADD3 (adducin 3)
- ALDH1A3 (aldehyde dehydrogenase 1 family member A3)
- ALDH5A1 (aldehyde dehydrogenase 5 family member A1)
- ANXA1 (annexin A1)
- ASRGL1 (asparaginase and isoaspartyl peptidase 1)
- AXL (AXL receptor tyrosine kinase)
- BCHE (butyrylcholinesterase)
- CCN1 (cellular communication network factor 1)
- CD81 (CD81 molecule)
- CDH3 (cadherin 3)
- CEP70 (centrosomal protein 70)
- CFI (complement factor I)
- CRTAP (cartilage associated protein)
- CSRP2 (cysteine and glycine rich protein 2)
- CXADR (CXADR cell adhesion molecule)
- ECHDC2 (enoyl-CoA hydratase domain containing 2)
- EGR1 (early growth response 1)
- EMP1 (epithelial membrane protein 1)
- FHL1 (four and a half LIM domains 1)
- FOLR1 (folate receptor alpha)
- FOSB (FosB proto-oncogene, AP-1 transcription factor subunit)
- GGT1 (gamma-glutamyltransferase 1)
- GNAL (G protein subunit alpha L)
- GNG11 (G protein subunit gamma 11)
- GSTP1 (glutathione S-transferase pi 1)
- GUSBP3 (GUSB pseudogene 3)
- HLA-F (major histocompatibility complex, class I, F)
- ID4 (inhibitor of DNA binding 4)
- IFITM3 (interferon induced transmembrane protein 3)
- IGFBP7 (insulin like growth factor binding protein 7)
- ITM2A (integral membrane protein 2A)
- KCNMA1 (potassium calcium-activated channel subfamily M alpha 1)
- LZTS3 (leucine zipper tumor suppressor family member 3)
- MAOA (monoamine oxidase A)
- MEF2C (myocyte enhancer factor 2C)
- MET (MET proto-oncogene, receptor tyrosine kinase)
- MSN (moesin)
- MSX1 (msh homeobox 1)
- MT1E (metallothionein 1E)
- NT5E (5'-nucleotidase ecto)
- NUPR1 (nuclear protein 1, transcriptional regulator)
- PDE8B (phosphodiesterase 8B)
- PDP1 (pyruvate dehydrogenase phosphatase catalytic subunit 1)
- PSMB8 (proteasome 20S subunit beta 8)
- PTN (pleiotrophin)
- SLC35G2 (solute carrier family 35 member G2)
- SNAP25 (synaptosome associated protein 25)
- SORD (sorbitol dehydrogenase)
- SPARC (secreted protein acidic and cysteine rich)
- STEAP1 (STEAP family member 1)
- TFPI (tissue factor pathway inhibitor)
- TSPAN12 (tetraspanin 12)
- TSPAN7 (tetraspanin 7)
- VIM (vimentin)

Down-regulated or lower (43):
- TFF1 (trefoil factor 1)
- SLC7A1 (solute carrier family 7 member 1)
- TIMM9 (translocase of inner mitochondrial membrane 9)
- NEDD9 (neural precursor cell expressed, developmentally down-regulated 9)
- TOB1 (transducer of ERBB2, 1)
- KLHL21 (kelch like family member 21)
- PCNA (proliferating cell nuclear antigen)
- TFAP2B (transcription factor AP-2 beta)
- ALCAM (activated leukocyte cell adhesion molecule)
- TSPYL5 (TSPY like 5)
- USP22 (ubiquitin specific peptidase 22)
- TACSTD2 (tumor associated calcium signal transducer 2)
- SUCO (SUN domain containing ossification factor)
- NET1 (neuroepithelial cell transforming 1)
- DLK1 (delta like non-canonical Notch ligand 1)
- TXLNA (taxilin alpha)
- KRT14 (keratin 14)
- ZNF217 (zinc finger protein 217)
- OPN3 (opsin 3)
- FAM30A (family with sequence similarity 30 member A)
- HSPA8 (heat shock protein family A (Hsp70) member 8)
- GCH1 (GTP cyclohydrolase 1)
- NPY1R (neuropeptide Y receptor Y1)
- USP7 (ubiquitin specific peptidase 7)
- SEPTIN9 (septin 9)
- PUM1 (pumilio RNA binding family member 1)
- CDKN1B (cyclin dependent kinase inhibitor 1B)
- ATP1B1 (ATPase Na+/K+ transporting subunit beta 1)
- RYBP (RING1 and YY1 binding protein)
- XBP1 (X-box binding protein 1)
- CYP1B1 (cytochrome P450 family 1 subfamily B member 1)
- AURKA (aurora kinase A)
- ZFP36L2 (ZFP36 like 2 zinc finger CCCH-type)
- SOX9 (SRY-box transcription factor 9)
- MARCKS (myristoylated alanine rich protein kinase C substrate)
- NRIP1 (nuclear receptor interacting protein 1)
- TFAP2C (transcription factor AP-2 gamma)
- S100P (S100 calcium binding protein P)
- CEBPB (CCAAT enhancer binding protein beta)
- DNAJB1 (DnaJ heat shock protein family (Hsp40) member B1)
- DKK1 (dickkopf Wnt signaling pathway inhibitor 1)
- ADNP (activity dependent neuroprotector homeobox)
- RCOR1 (REST corepressor 1)

Gene list: LJP006 MCF7 24H-BMS-387032-3.33
